Organism: Mus musculus
Source: BioGRID ORCS
Library: Mouse Tumor Suppressor Gene (TSG) targeted library (Elledge, 2021) (CRISPRn, knockout, Cas9)
Format: Pool, positive and negative selection
Genes scored: 472
Analysis: EdgeR
Hit criterion: Score.3 (FDR) < 0.1
Study: Martin TD (2021), PMID 34529489

Hits (31):
- Kmt2d (lysine (K)-specific methyltransferase 2D): Log2FC -1.26
- Cul3 (cullin 3): Log2FC -0.985
- Ints13 (integrator complex subunit 13): Log2FC -0.694
- Irf2bp2 (interferon regulatory factor 2 binding protein 2): Log2FC -0.686
- Tnpo1 (transportin 1): Log2FC -0.668
- Bap1 (Brca1 associated protein 1): Log2FC -0.66
- Ctdnep1 (CTD nuclear envelope phosphatase 1): Log2FC -0.567
- Luc7l3 (LUC7-like 3 (S. cerevisiae)): Log2FC -0.531
- Stip1 (stress-induced phosphoprotein 1): Log2FC -0.517
- Keap1 (kelch-like ECH-associated protein 1): Log2FC -0.473
- Srsf1 (serine and arginine-rich splicing factor 1): Log2FC -0.449
- Ccnq (cyclin Q): Log2FC -0.43
- Eif3j1 (eukaryotic translation initiation factor 3, subunit J1): Log2FC -0.396
- Iws1 (IWS1, SUPT6 interacting protein): Log2FC -0.374
- Traf3 (TNF receptor-associated factor 3): Log2FC -0.373
- Cdc50a (cell division cycle 50 P4-ATPase accessory subunit A): Log2FC -0.323
- Rad21 (RAD21 cohesin complex component): Log2FC -0.323
- Csnk2a1 (casein kinase 2, alpha 1 polypeptide): Log2FC -0.316
- Dnajc11 (DnaJ heat shock protein family (Hsp40) member C11): Log2FC -0.26
- Vps13a (vacuolar protein sorting 13A): Log2FC -0.239
- Mcrs1 (microspherule protein 1): Log2FC -0.156
- Ep300 (E1A binding protein p300): Log2FC 0.741
- Men1 (multiple endocrine neoplasia 1): Log2FC 0.805
- Kmt2c (lysine (K)-specific methyltransferase 2C): Log2FC 0.886
- Usp9x (ubiquitin specific peptidase 9, X chromosome): Log2FC 0.911
- Smad4 (SMAD family member 4): Log2FC 0.921
- Ajuba (ajuba LIM protein): Log2FC 1.03
- Pten (phosphatase and tensin homolog): Log2FC 1.07
- Cdkn2a (cyclin dependent kinase inhibitor 2A): Log2FC 1.14
- Trip12 (thyroid hormone receptor interactor 12): Log2FC 1.21
- Nf2 (neurofibromin 2): Log2FC 1.34

Screen: Cell-essential and growth restrictive genes in KP1233
Hit genes with a significant positive log2fc are enriched in an in vitro population upon KO.|Hit genes with a significant negative log2fc are depleted in an in vitro population upon KO.
Cells: KP1233 (Non-Small Cell Lung Cancer Cell Line)
Setup: Timecourse, 10 Doublings
Phenotype: cell proliferation
